Set: GSE239898,GSE239899 1 V 2 HILTONOL HUMAN
Species: Homo sapiens
Database: Enrichr library RummaGEO DrugPerturbations 2025
Study: GSE239898, GSE239899
Set type: genes differentially expressed after treatment with a drug or compound
Resource: https://rummageo.com/

Down-regulated or lower (8):
- IGDCC3 (immunoglobulin superfamily DCC subclass member 3)
- CCL1 (C-C motif chemokine ligand 1)
- ITGA8 (integrin subunit alpha 8)
- CNFN (cornifelin)
- ADRA2A (adrenoceptor alpha 2A)
- CD1E (CD1e molecule)
- KIAA1210 (KIAA1210)
- GBX1 (gastrulation brain homeobox 1)
